Silenced gene: UBXN1
Species: Homo sapiens
Database: CM4AI KOLF21J CRISPRi Gene Perturbation Atlas, Harmonizome

Up-regulated genes (208):
LKAAEAR1 S100B P2RX3 SOX1 SPRR2D SOHLH1 DLGAP2 RRAD ALPK2 MYF5 S100A2 NYX EPHA3 HHEX ST6GAL2 AGBL1 SCG2 SLC6A3 ANKRD31 DDX43 ECM1 TBX1 APOBEC4 SHC4 EDN1
AHSG BMP5 TRPC5OS SEC22A RELN IGFN1 OLFM4 PRKCZ TMIGD2 SFXN3 GP1BA PTPN21 PRPH ARHGAP31 SLC28A2 CARD6 TMEM201 ARHGAP36 KCNS1 HIPK3 SAMD5 CD177 WDR90 ATG7 CTSF
AGO4 ASAP3 RASSF10 CPA2 PLCD1 IFRD1 LGR5 NR4A2 METTL21C SLITRK1 ISCA2 TRAF3IP3 MNX1 KMO SAMD11 FPR2 KANSL1 ACOT1 MUC22 CEBPE GRHL3 KNG1 ATP13A4 DPPA3 CDH22
UNC93A GJB1 OR10AG1 LOC124906010 ZNF607 MRGPRX3 C19orf67 HES5 SPDEF KLK11 VWA3B AANAT OR51B5 RPRML PCDHB4 DUSP10 B4GALNT2 SOWAHB CATIP OXER1 ALAS2 LTB4R2 LRG1 DNAJC22 LPO
SCGN RIIAD1 MYOZ2 EFNA1 DSG1 IRX4 OR56A3 HEATR9 ZNF831 TOMM20L HBZ CFAP276 RAD9B TRPV5 EMX2 GATA4 FOXD1 OR10G3 ALDH3A1 MYO19 KCNJ16 DMRTC1B TXNDC2 NLRP3 TMEM204
FAM90A1 P2RX7 CHRM1 HAO2 COXFA4L2 TBC1D28 CHAT ADCY4 ANGPTL5 C8orf58 CREB3L3 PCDHB10 DND1 CLPTM1L KCNA1 TMEM215 NLRP14 AVPR1B FKBP6 RNF212 TBPL2 ADAMTSL2 SMPD1 ADRA1B F7
SMIM28 FBXO2 ABCC9 NEU1 NELFCD ESPNL FAM167A XPNPEP3 EIF2S3B FMR1NB PIWIL3 TNR MAGEB3 DUXB DHRSX VN1R1 CDCP2 KRT17 GRM3 OAS3 ARHGAP15 NIPAL4 CALY APOOL GPS1
STMND1 XCL1 PLB1 ARSH TACR2 SMIM5 GNGT2 SLC2A2 DRC7 PGC LAPTM5 RTP1 TRERF1 GJB3 NT5E SPI1 BMP3 PLEKHG3 CIMAP1B SPAM1 TAPBPL SLC16A5 TGM1 TGFB3 LRRC10B
IGFBP7 SPINK9 ENPP4 OR52A5 C3orf22 PECAM1 GSTT2 SPINK6
